# alfuzosin-1586

Organism: Homo sapiens
Source: Harmonizome dataset CMAP Signatures of Differentially Expressed Genes for Small Molecules
Set type: small molecule perturbation
Association: gene-small molecule associations by differential expression of gene following small molecule perturbation
Measurement: gene expression by microarray

Increased expression (99):
TBC1D30, SUZ12P1, RHOH, LACTB2, KLHL20, RGS16, SMAD7, KRIT1, SMARCA5, SPP1, UBQLN4, MTMR6, NCOA3, RGS1, PLOD2, YWHAH-AS1, RPL7, RALB, EID1, WDHD1, KLF10, SDHAF3, SRSF7, NACA4P, LRP12,
RIOK3, TMED7, USF2, N4BP2L2, SOD2, CD300A, MX1, RPS9, SUMO1, RB1, TM9SF4, KTN1, HAUS6, ATR, STRN3, RHOT2, POLR3F, ATP9B, EGR1, NFKB2, MYL10, WDR48, DUSP2, HS2ST1, SKIC3,
ACSL6, CD164, AZI2, EGR3, MEGF6, ASAH1, RNMT, SPART, JUN, MUC5AC, G3BP1, CTSS, CDS2, TSC22D2, RPS2, NT5E, AKR7A3, SLC25A24, TUBA4B, ITM2B, SLC6A8, SAT1, CR1, CYB561, EIF4E,
RP2, PPP1CB, STAG2, LPIN2, DLK2, PCGF1, ANKRD12, TANK, PLK4, ELF4, TOPORS, YES1, TPR, TTF2, RAD17, SNHG14, TRAPPC11, CD69, POLI, ATXN7, RABGGTB, SCYL3, CRCP, RGS13

Decreased expression (99):
SLC12A9 RCC1L PLEKHM2 RBM15B PALM ZNF189 INF2 NTHL1 OSGEP ADORA3 THG1L GPS1 USP5 SLC7A7 RRP9 CLPB XKR8 ZNF671 NRDC SF3B2 KIF13B POGLUT1 LSM7 DAD1 BRD9
SLC17A9 SSNA1 CIDEC MRPL4 TMEM109 ERCC2 PCBD1 DNAJC3 CFL1 LCT PSKH1 MKKS OR1D2 OIP5 CTDP1 PITPNM1 RPL23AP32 PADI1 CEP170B SLC25A22 CER1 HRAS RANGAP1 A1CF CSTPP1
NR1D2 RASA2 PES1 LUC7L SLC35C1 MNAT1 RNF113A NABP2 ZNF536 PHACTR4 DECR2 VPS28 SAMHD1 YIPF1 POLE IFITM3 PCTP PANK4 THOP1 MRPS34 ICE2 ORAI3 CPNE1 SDF2L1 HTR6
NUP93 NBAS CDT1 CIRSR THBS4 NOTCH1 ARHGAP4 USB1 PCDHGB5 ARHGAP10 SEC24C DPH2 AIFM1 IL2RG LSP1 CNP RABGGTA PAK1IP1 NEDD8 PARG RAB4B TAP1 MGMT NDUFA3
